Gene set: Down-regulated Soluble Proteins In Hippocampus Of 12 Wk R6/2 Mice PXD004973
Species: Mus musculus
Database: Enrichr library HDSigDB Mouse 2021
Set type: gene signatures collected for Huntington's disease research
Resource: https://www.hdinhd.org/

Genes (167):
Casp12, Brd7, Adam11, Trerf1, Mpg, Arap3, Cdv3, Ptafr, Cnksr2, Tgs1, Ppp1r9b, Rgs14, Arhgef2, Kcnj2, Cldn10, Tnc, Tmem70, Bbc3, Fam107a, Lrif1, Limk1, Hsp90b1, Arhgap39, Iqsec2, Ostm1,
Clu, Pex10, Mast3, Scnm1, Hspa1a, Ccr1, Khnyn, Mrps15, Caskin1, Pip4k2a, Nab1, Mcm3, Clk2, Kifc2, Gpcpd1, Nkain3, Nt5dc3, Hnrnpf, Mitd1, Gabrb3, Map4k4, Phf23, Camk2n1, Arpin, Txlng,
Paqr9, Ybx1, Sptlc1, Hexim1, Dock4, Ccnb2, Pcdh1, Dlgap4, Nde1, Eef1d, Tpm1, Clta, Ccdc187, Smim1, Immt, Nostrin, Rpp38, Dnm1l, Syngap1, Ksr1, Nab2, Cnbp, Pex5l, Intu, Sox15,
Nin, Gzf1, Trip10, Matn2, Nek1, Camkv, Lrp8, Dcaf8, Dmac1, Pmch, Efhd2, Dgkz, Nav3, Rab3il1, Rpa2, Slc45a4, Syt12, Dpp4, Dtd1, Calu, Syncrip, Clint1, Ddx5, Rph3a, Crot,
Siglecl2, Abi1, Lrig1, Taf4, Hgsnat, Rac2, Myo10, Ttyh2, Plppr4, Cln6, Cox7c, Nrp2, Itpka, Scyl3, Lxn, Mark3, Slc7a14, Slc8a2, Fam76a, Sptbn2, Mia2, C2cd2l, Nos1, Numbl, Rhoj,
Ddx24, Tmprss13, Rsbn1l, Vamp2, Crybg3, Septin3, Tnnc2, Rps6ka3, Pmpcb, Srebf2, Cdkl5, Fermt2, Hal, Baalc, Cbfb, Tmprss5, Snap25, Fam219a, Dnajc1, Stxbp6, Sult1e1, Cacna1g, Sox14, Prc1, Impa1,
Zfyve16, Rps6ka6, Maco1, Gstm5, Atp6v1g2, Prpf38a, Exosc7, Frmpd3, Rnf139, Ddx17, Larp7-ps, Brms1, Slc25a34, Srsf3, Ankrd13b, Atp2b1, Guk1
